# Pomalidomide

Organism: Homo sapiens
Source: Enrichr library LINCS L1000 Chem Pert Consensus Sigs
Set type: genes differentially expressed after treatment with a drug or compound
Resource: https://maayanlab.cloud/sigcom-lincs/#/Download

Up-regulated or higher (246):
PEG10, AFP, RAD23B, MLF1, SQLE, CYBRD1, GNAS, TAL1, CXADR, CD93, GUCY1A1, NDC1, LAPTM4B, MEX3D, DRC9, CST3, DCBLD2, MT1E, IDH2, RBP1, FABP7, UQCRC1, F13A1, PCOLCE2, MCTP1,
ALDH1A1, CDC20, CCT8, AHSG, IARS2, KPNA4, EIF3L, RHOB, TUBB, PBX1, PALMD, KIF5C, MICALL1, GBE1, AGPS, CLDN10, LMO4, COL9A3, XRCC5, AP1S2, AKAP12, ADGRL4, AMBP, CES1, TMOD1,
MYLK, PFKL, NUSAP1, LAMC1, PROM1, LMO2, APOC3, SPRY1, EMCN, HDAC9, TBC1D16, CCDC47, PSMC4, COL18A1, DHRS3, RPS5, NRN1, FKBP1B, RNASE6, GASK1B, APOA1, RBKS, GPC3, FOXG1, HP,
ACP6, TBC1D8, GLDC, CRYL1, PEG3, CPD, NMU, SFRP1, CAP2, KCTD12, MBP, EMX2, KIF14, TNFSF10, MMRN1, OLFM4, LRRC17, ANPEP, PRAME, SDC2, STXBP6, FABP1, SLA, TGM2, FOLR1,
NETO2, CPVL, STEAP1, ASAP2, SERPINA1, SLC3A1, ELOVL5, MECOM, RBM47, PGAM1, CLEC10A, GGH, DDOST, APOA2, MTG1, PODXL, SLC7A11, KYNU, EREG, CHCHD2, SST, PLPBP, P4HA1, PDP1, ANXA5,
CCL20, ARAP3, MUC16, NPC2, BATF3, ACSL3, PLBD1, PEA15, ADD3, OXSM, ENPP2, ASRGL1, CFI, MMP10, STC1, PLOD2, MDK, CORO2B, SULT1E1, AK4, UBE2E1, LDLRAD4, MAPK1, AKR7A2, AKR1C3,
EXOSC4, GNAQ, SMARCA1, FAM107A, TRIB2, MMD, APOB, MS4A4A, ERGIC3, BBOF1, EHD4, TGFBR2, CCR2, ENO2, IGFBP2, PBLD, DEFB1, TPI1, CCNA2, PDGFC, CDH6, PIR, HIPK3, IFNG, MAGEA3,
UGT2B28, KPNA2, SCD, DPYD, RNF167, ADGRA3, SMAD1, HLF, ACTN1, CNR1, LTF, GPI, ERAP2, ALB, MEIS1, GUCY1B1, PCDH9, ENO1, ARHGEF3, TF, ADRB2, MGAM, CX3CL1, LZTS3, NUP85,
MLH1, TGFBI, SORBS1, GIMAP6, CDC42EP3, PKM, ITIH2, JAM2, APOH, PTGER4, MYB, MYO5C, PFN2, IQGAP2, DHRS2, MSRA, CDH2, PLCB1, KCNJ2, TMEM231, OXTR, ALDH1A2, FGFR3, FAM171A1, CHN2,
KAT6B, CDK2AP1, NME7, UCHL1, SCYL3, UTRN, RBP4, BCAT1, BHLHE40, SEC13, TMT1A, EFNB2, SOX17, MAGEA6, ZBTB38, DYNLL1, GABRA2, ITM2A, GOLT1B, VWF, ALCAM

Down-regulated or lower (247):
ABCA3, ABCC5, ABHD6, ACADVL, ACTA1, ADCY9, AEBP1, AICDA, ALOX15B, ANOS1, AOPEP, AQP3, ASS1, ATP8B1, AVPI1, AZGP1, BMP2, BST2, C1R, C1S, C2CD2, CALCA, CALML3, CALML5, CAVIN3,
CD37, CD40, CD52, CD55, CD79A, CD79B, CDH11, CDIPT, CDKN1A, CEACAM5, CEACAM6, CEBPB, CEMIP, CFD, CGA, CHAC1, CHGB, CHI3L2, CIAO3, COL10A1, COL16A1, COL3A1, COL7A1, COMP, CRCT1,
CRISPLD2, CRLF1, CST1, CTSA, CTSK, CXCL13, CXCL14, CXCL2, CXCL8, DCN, DEGS1, DNAJB9, DNAJC12, DSC3, DSG1, DSG3, DSP, DSTN, EEF1A2, EFNA1, EIF1AY, EIF5A, ENAH, EZR, FBLN2,
FBXW12, FRZB, FUT1, FXYD3, GAL, GREM1, HBP1, HLA-C, HLA-F, HOPX, HOXC6, HSPB8, IFI27, IFI30, IFI44L, IFI6, IFITM1, IGFBP6, IKBKE, IKZF1, IL11RA, IL32, IMPA2, INHBA, IRF7,
IRS2, ISCU, ISG15, ISG20, ITPR3, JCHAIN, KCNS3, KRT1, KRT14, KRT15, KRT16, KRT17, LEPROTL1, LGALS3BP, LPCAT1, LRRC15, LTB, LUM, LXN, LYPD3, MAP3K5, MAP7, MAPKAPK2, MB, MBOAT7,
MCL1, MLPH, MMP9, MX1, NAT1, NEBL, NELL2, NFATC3, NFKBIA, NIT1, NME3, NNMT, NOTCH1, NPIPB3, NR4A2, NUPR1, NVL, OSR2, P3H2, PAFAH1B1, PALLD, PAM, PAPSS2, PARM1, PAX5,
PBXIP1, PDGFRL, PDLIM3, PERP, PGGHG, PIK3IP1, PKP1, PLCB3, PLEKHA5, PLXNC1, POU2AF1, PRDX2, PRSS8, PSMB9, PTGDS, PTK6, PTPN13, PXDN, PYCARD, RAB11FIP1, RAB25, RAB29, RAB8A, RARRES2, RBM26,
RFX5, RGS13, RGS16, RHBDF1, RIN2, RND3, RNPS1, RPS4Y1, RTN2, S100A14, S100A8, S100P, SCAF4, SCGB2A2, SCPEP1, SCUBE2, SDC1, SDS, SELENBP1, SERPINB4, SERPINB5, SERPINB9, SERPING1, SFN, SFTPB,
SGK1, SIK1, SLC16A6, SLC1A1, SLC2A5, SLC35D1, SLC7A5, SMARCD3, SORL1, SPIB, SPON2, SPRR1A, SPRR1B, SPRR2B, SRGN, STAR, STK17A, STK26, STUB1, SULF1, TAP1, TENT5A, TFF1, TFF3, TFPI2,
THBS2, TIMM9, TIMP1, TM7SF2, TMEM63A, TNFAIP6, TNFRSF10B, TNFRSF1A, TOB1, TP63, TRIM22, TTC39A, VAMP1, VNN1, WASHC4, WWC3, ZNF160, ZNF331, ZNF586, ZNF611, ZNF750, ZNF83
